Organism: Rattus norvegicus
Source: Enrichr library Drug Perturbations from GEO 2014
Set type: genes differentially expressed after treatment with a drug or compound
Resource: http://www.ncbi.nlm.nih.gov/geo/

Up-regulated or higher (79):
Hbb-bt Trim63 Rpl7a Ugp2 Myom2 AA892765 Vim Ubb Csrp3 Tmod4 mt-Nd1 Ca3 Rpl5 Casq1 Acta1 Ftl1 LOC100363838 Rps16 Acsl1 Fasn Rpl32-ps3 Rpl37a-ps12 Sar1b Hbb-b1 mt-Cytb
Pygm Mgst1 Ckm mt-Nd2 Ybx3 Mgll Rps11 Tnnc2 Mybpc2 Glul Fhl3 Rps28 Cd36 Pck1 Myl1 Pvalb mt-Co2 Eno3 Rpl31 Ahnak Ppp1r3c Actn3 B2m Eef1g Myl11
Ldhb Lpl Pdk4 Actb Tpm1 Ubc mt-Co1 Retsat Aldoa Rbp7 Tpt1 1390116_AT Ttn Gapdh Thrsp Pgk1 Retreg1 Rplp1 Hbbl1 Mpc1 Cdo1 Fhl1 Me1 Csde1 Rpl41
Tnni2 Tnnt3 AA799471 Atp2a1

Down-regulated or lower (126):
Acadl, Acadm, Actn2, AI045848, AI170687, AI175534, Ak1, Ankrd23, Aqp1, Aqp4, Asb2, Atp1a2, Atp2a2, Atp5f1a, Atp5f1c, Atp5f1e, Atp5pb, Atp5pf, BE109616, BE113385, BI289549, BI295828, BM389225, Btbd1, Calm1,
Capzb, Chchd10, Cited2, Ckmt2, Cmya5, Col1a1, Col1a2, Col3a1, Coq8a, Coq9, Cox5b, Cox7b, Coxfa4, Cryab, Cs, Cyc1, Dcn, Etfb, Fabp3, Fbp2, Fh, Gnas, Got1, Got2, Hnrnpdl,
Hspb7, Idh2, Idh3b, Igfbp5, Isca1, Itm2b, Klhl31, Ky, Ldha, LOC100360056, LOC683884, Uqcr10, Rps2-ps42, Cox6b1, Mb, Mbnl2, Mdh2, Mef2c, Mgst3, Msi2, Mss51, Mtfr1, Myh2, Ndufa12, Ndufb11,
Ndufc1, Ndufc2, Ndufs1, Ndufs3, Ndufs7, Ndufv2, Nexn, Nnt, Nrap, Nudt4, Oaz1, Ogdh, Ola1, Park7, Pdhx, Pdlim3, Pgam2, Pgm1, Pkia, Ppp1r14b, Prkaa2, Prnp, Rhoq, Rps29, Scn4b,
Sdhb, Sdhc, Sdhd, Septin7, Serf2, Sgca, Sh3bgr, Sh3bp5, Six1, Slc16a3, Slc25a3, Slc25a4, Sod2, Srsf3, Synm, Synpo2, Sypl2, Tp53inp2, Tpi1, Trdn, Tsc22d3, Uqcrc1, Uqcrc2, Uqcrfs1, Vapa,
Vdac3

Gene list: troglitazone rattus norvegicus gpl341 skeletal muscle gds3850 chdir
Study: GDS3850
